SOX7 OE HUMAN GSE10809 CREEDSID GENE 1271 DOWN
Homo sapiens, ChEA3 benchmark signatures

Content: genes that go down after a single transcription factor is knocked out, knocked down or overexpressed (GEO study)

Genes (396):
AARS1, ABCE1, ABRACL, ACTA1, ACTC1, ACTN1, ACTR3, ADSL, AK4, ALDOA, AMZ2, ANP32E, ANXA1, ANXA3, ANXA5, AP2M1, APEX1, ARF4, ARL4A, ASF1A, ASNS, ASNSD1, ATF4, ATP1B1, ATP5F1C,
ATP5PB, ATP5PF, AZIN1, BAMBI, BANF1, BCAS2, BCAT1, BLOC1S2, BOD1, BZW1, C1QBP, CACYBP, CANX, CASP3, CAV1, CCN1, CCNA2, CCND2, CCT2, CCT3, CCT6A, CCT7, CD81, CDC123, CDK2AP1,
CDK4, CENPW, CHCHD2, CHCHD3, CHSY1, CIAO2A, CKS1B, CLIC1, CNIH1, CNN3, COA6, COPS3, COX5A, COX6C, COXFA4, CRIPTO3, CSNK2B, CSRP2, CST1, CTBP2, CTPS1, CYC1, CYCS, CYP26A1, CYTOR,
DACT1, DAZAP1, DDX21, DDX39A, DEK, DIMT1, DKC1, DNAJA1, DNAJB11, DUT, DYNLL1, EBPL, EEF1B2, EIF1AX, EIF1B, EIF2S2, EIF3CL, EIF3H, EIF3M, EIF4A3, EIF4EBP1, EIF4H, EIF6, EMG1, ENO1,
ENOPH1, ERH, ETF1, EXOSC8, EZR, FABP5, FBL, FGF13, FSTL1, FTL, FUS, FXYD5, GAL, GALNT7, GARS1, GAS5, GHITM, GMNN, GNG10, GNL3, GOT2, GPI, GPX1, GPX4, GSTO1,
GTF2H2, GTF3C6, H2AZ1, HEBP2, HERPUD1, HIGD1A, HINT1, HK1, HLA-DPB2, HMGA1, HMGB1, HMGN2, HNRNPAB, HNRNPC, HNRNPH1, HSP90AB1, HSP90B1, HSPA1A, HSPA5, HSPA8, HSPA9, HSPE1, HSPH1, IARS1, ID1,
ID3, IER2, IFITM1, IFITM2, IFITM3, IRF2BPL, ISCU, ITGB1, ITM2B, ITM2C, JARID2, JTB, L1TD1, LAMTOR1, LAPTM4A, LASP1, LBR, LDHA, LIN28A, LIN28B, LINC00623, LMNB1, LRRC47, LSM6, MAD2L1,
MAD2L2, MAK16, MAL2, MANF, MAPK6, MCM2, MCM3, MCM7, MGST1, MIF, MMADHC, MORF4, MRFAP1, MRPL15, MRPL18, MRPL3, MRPL32, MRPL36, MRPS24, MRPS30, MRPS35, MRPS6, MT1E, MT1F, MT1G,
MT1H, MT1HL1, MT1X, MT2A, MTHFD2, MYL12A, NAA50, NANOG, NAP1L3, NARS1, NDUFA1, NDUFA12, NDUFAF4, NHP2, NIFK, NMRK2, NOC3L, NOL7, NOP10, NOP56, NOP58, NPM1, NPPB, NSA2, NTS,
NUDT15, NUP37, OCIAD2, ODC1, OIP5, ORC6, OSTC, OTUD6B, PABPC3, PABPC4, PAICS, PARP1, PCNA, PDIA6, PDLIM1, PEA15, PEBP1, PHB1, PHB2, PHF5A, PHGDH, PNP, POLR2G, POLR2L, POP5,
POP7, POU5F1B, PPA1, PPIB, PPIL1, PPM1B, PPP1CA, PPT1, PRDX4, PRDX6, PRNP, PSAT1, PSMA1, PSMB3, PSMB5, PSMC1, PSMD12, PSMD14, PSMG1, PSMG2, PTBP1, PTDSS1, PTMA, PTPRZ1, RAB13,
RAB34, RAN, RARS1, RCC2, REXO2, RNPS1, RPA2, RPA3, RPL22L1, RPL29, RPL36, RPL36A, RPL8, RPS27L, RRAS2, RRM2, RRS1, RSL24D1, RTN4, S100A10, SBDS, SEC61G, SELENOK, SEPHS1, SET,
SETP4, SF3B5, SFRP2, SHLD2, SHMT2, SINHCAF, SKP1, SLC25A5, SLC38A2, SLC39A10, SLC3A2, SLC7A3, SLC7A5, SMS, SNHG1, SNHG6, SNHG8, SNRPD1, SNRPD3, SNRPE, SNRPF, SNRPG, SOCS2, SOD1, SPCS1,
SPP1, SRM, SRP9, SRSF1, SRSF9, SSB, STIP1, SUCLA2, SYNCRIP, TAGLN, TALDO1, TAX1BP3, TCP1, TDP2, TES, THY1, TIMCC, TIMM21, TJP1, TKT, TM9SF2, TMED2, TMEM126A, TMEM167A, TMEM97,
TMX1, TOMM5, TOMM6, TPM1, TPRKB, TRIAP1, TRIM22, TRMT112, TRMT5, TUBB, TUBB2A, TUBB2B, TUBB3, TUBB4B, TUBB6, TXN, TXNDC5, UBA2, UBC, UBE2C, UBE2E3, UCHL1, UCHL3, UFD1, UNG,
UPP1, UQCRFS1, UQCRH, UQCRQ, VCAN, VCL, VDAC2, VDAC3, VOPP1, VSNL1, WEE1, XPOT, YBX3, YWHAE, YWHAG, ZFAS1, ZFP42, ZIC3, ZNG1A, ZRANB2, ZWINT
